Gene list: Tirabrutinib_MIA PaCa-2
Species: Homo sapiens
Database: Harmonizome dataset Tahoe Therapeutics Tahoe 100M Perturbation Atlas
Description: Tirabrutinib perturbation in MIA PaCa-2 cell line (Tahoe Therapeutics)
Set type: drug perturbation
Association: gene-drug perturbation associations by differential expression of gene following drug perturbation
Measurement: gene expression by RNA-seq

Increased expression (100):
- PSD3 (pleckstrin and Sec7 domain containing 3)
- DST (dystonin)
- GBE1 (1,4-alpha-glucan branching enzyme 1)
- RUNX1 (RUNX family transcription factor 1)
- GPRC5A (G protein-coupled receptor class C group 5 member A)
- EHBP1 (EH domain binding protein 1)
- HIVEP3 (HIVEP zinc finger 3)
- CENPF (centromere protein F)
- SLC4A7 (solute carrier family 4 member 7)
- WWTR1 (WW domain containing transcription regulator 1)
- SLC20A1 (solute carrier family 20 member 1)
- TSC22D1 (TSC22 domain family member 1)
- IGF2BP3 (insulin like growth factor 2 mRNA binding protein 3)
- MACF1 (microtubule actin crosslinking factor 1)
- TXNRD1 (thioredoxin reductase 1)
- ERRFI1 (ERBB receptor feedback inhibitor 1)
- IMMP2L (inner mitochondrial membrane peptidase subunit 2)
- HSP90AA1 (heat shock protein 90 alpha family class A member 1)
- DPYD (dihydropyrimidine dehydrogenase)
- UACA (uveal autoantigen with coiled-coil domains and ankyrin repeats)
- BCAR3 (BCAR3 adaptor protein, NSP family member)
- STAT1 (signal transducer and activator of transcription 1)
- CAPRIN2 (caprin family member 2)
- SRGAP1 (SLIT-ROBO Rho GTPase activating protein 1)
- DOCK11 (dedicator of cytokinesis 11)
- MBNL2 (muscleblind like splicing regulator 2)
- BIRC2 (baculoviral IAP repeat containing 2)
- POTEF (POTE ankyrin domain family member F)
- ITGB1 (integrin subunit beta 1)
- KTN1 (kinectin 1)
- CD44 (CD44 molecule (IN blood group))
- PRELID2 (PRELI domain containing 2)
- RAD51B (RAD51 paralog B)
- EXOC4 (exocyst complex component 4)
- SEMA3A (semaphorin 3A)
- MYOF (myoferlin)
- ADGRG6 (adhesion G protein-coupled receptor G6)
- SDCCAG8 (SHH signaling and ciliogenesis regulator SDCCAG8)
- F2R (coagulation factor II thrombin receptor)
- PODXL (podocalyxin like)
- UBE2E3 (ubiquitin conjugating enzyme E2 E3)
- VCL (vinculin)
- VEGFC (vascular endothelial growth factor C)
- SMYD3 (SET and MYND domain containing 3)
- PLK2 (polo like kinase 2)
- SLC38A2 (solute carrier family 38 member 2)
- LRBA (LPS responsive beige-like anchor protein)
- EEF1A1 (eukaryotic translation elongation factor 1 alpha 1)
- MBD5 (methyl-CpG binding domain protein 5)
- MKI67 (marker of proliferation Ki-67)
- NPAS2 (neuronal PAS domain protein 2)
- CDK6 (cyclin dependent kinase 6)
- TANC2 (tetratricopeptide repeat, ankyrin repeat and coiled-coil containing 2)
- MYO10 (myosin X)
- CFAP299 (cilia and flagella associated protein 299)
- ASAP2 (ArfGAP with SH3 domain, ankyrin repeat and PH domain 2)
- ITPR3 (inositol 1,4,5-trisphosphate receptor type 3)
- TAS2R14 (taste 2 receptor member 14)
- BPTF (bromodomain PHD finger transcription factor)
- IGF2BP2 (insulin like growth factor 2 mRNA binding protein 2)
- ATRX (ATRX chromatin remodeler)
- LOXL2 (lysyl oxidase like 2)
- ZBTB38 (zinc finger and BTB domain containing 38)
- TBC1D5 (TBC1 domain family member 5)
- ASAP1 (ArfGAP with SH3 domain, ankyrin repeat and PH domain 1)
- IL1RAPL1 (interleukin 1 receptor accessory protein like 1)
- GCLM (glutamate-cysteine ligase modifier subunit)
- SPATS2L (spermatogenesis associated serine rich 2 like)
- SLCO1B3 (solute carrier organic anion transporter family member 1B3)
- BABAM2 (BRISC and BRCA1 A complex member 2)
- RTTN (rotatin)
- PARP4 (poly(ADP-ribose) polymerase family member 4)
- SYNE2 (spectrin repeat containing nuclear envelope protein 2)
- PHLDA1 (pleckstrin homology like domain family A member 1)
- HNRNPA2B1 (heterogeneous nuclear ribonucleoprotein A2/B1)
- MYCBP2 (MYC binding protein 2)
- ANTXR2 (ANTXR cell adhesion molecule 2)
- GNGT1 (G protein subunit gamma transducin 1)
- EIF4G1 (eukaryotic translation initiation factor 4 gamma 1)
- ASPM (assembly factor for spindle microtubules)
- ERC1 (ELKS/RAB6-interacting/CAST family member 1)
- SLK (STE20 like kinase)
- VPS13B (vacuolar protein sorting 13 homolog B)
- KDM4C (lysine demethylase 4C)
- AKAP9 (A-kinase anchoring protein 9)
- YEATS2 (YEATS domain containing 2)
- RABGAP1L (RAB GTPase activating protein 1 like)
- NCEH1 (neutral cholesterol ester hydrolase 1)
- FNIP1 (folliculin interacting protein 1)
- PYGB (glycogen phosphorylase B)
- TRIO (trio Rho guanine nucleotide exchange factor)
- TRERF1 (transcriptional regulating factor 1)
- LPP (LIM domain containing preferred translocation partner in lipoma)
- STK17A (serine/threonine kinase 17a)
- THSD4 (thrombospondin type 1 domain containing 4)
- ATG10 (autophagy related 10)
- TRIP12 (thyroid hormone receptor interactor 12)
- RASAL2 (RAS protein activator like 2)
- ARHGAP5 (Rho GTPase activating protein 5)
- ARB2A (ARB2 cotranscriptional regulator A)

Decreased expression (100):
VIM, GAPDH, TMSB10, MT2A, HSPA5, PTMA, HLA-B, TPT1, UBC, HSP90B1, FTL, TMSB4X, RPL35A, WSB1, RPS27A, MT1X, RPS6, RPL31, RPL36, RPL26, RPLP2, RPL12, RPS8, RPL37A, RPL37,
RAB7A, RPLP1, RPL23, EIF4A1, RPL36A, RPS3, RPS19, RPS12, P4HB, SPAG9, KDM3A, MT1E, SERPINE1, RPL19, RABGEF1, CANX, RPL28, RPS24, EIF1, S100A6, TP63, PTP4A2, RPS23, B2M, ADAM17,
HNRNPH1, CALR, OGA, FTH1, RPS25, SLC25A36, MARK3, MAP1LC3B, HMGA1, NAP1L1, KHDRBS1, RPL27A, RPS29, HLA-E, RPLP0, HSPA9, GNAS, GARS1, NPEPPS, PIK3C2A, RPS27, RPL35, IFIH1, APP, RPL38,
RBPJ, RPL9, SEMA3C, RPL5, SLC38A1, KCMF1, RPL7A, RPL34, PRRC2C, RPS13, LOC112694756, RPS10, SLC25A37, RPS14, KLF6, GLG1, S100A10, RPS5, RPL8, RAB1A, PGK1, SQSTM1, RPS28, PDIA4, RPL11
